Set: CPC006 PC3 6H-salermide-120.0
Species: Homo sapiens
Database: Enrichr library LINCS L1000 Chem Pert
Set type: genes differentially expressed after treatment with a drug or compound
Resource: https://clue.io/

Up-regulated or higher (105):
ABHD2 ADAM11 ADCY2 ADH5 AK2 ANP32A AP1S1 AP2S1 APOE AQP1 ARID5B ATP1A1 ATP2B1 ATP5F1D AURKA BIN1 C2CD5 CACNG4 CACNG5 CALU CARMIL1 CASQ1 CAV1 CAV2 CBLL1
CCDC59 CCL25 CCR1 CCR9 CD244 CD80 CDH3 CEP72 CEP76 CHKB CHMP4A CPD CYTH1 DGCR11 DNAH6 DPYSL3 DUSP5 E2F3 EMC7 EPOR FAIM FAM149B1 FBXL12 FZD3 GABRB3
GEMIN4 GPR107 GPR22 GUF1 GULP1 HAS1 HEMK1 HIGD2A HLA-DRA HNF4G HOMER2 HOXA1 HSD17B11 ICOS IGHA1 IL16 ITPR1 IVNS1ABP JPT2 KAT8 LAP3 LRPAP1 MEAK7 MNAT1 NALF1
NOS3 NOTCH1 OAT OGFRL1 PAX4 PHKB PLCE1 PNMA2 PRDX1 PRKX PSIP1 PSME4 PTK2B RAD51C REX1BD RNGTT RRP1B SMNDC1 SORBS3 SPAG7 SYK TAF4 TAOK1 TAX1BP1 TIMM13
UBE2C UBQLN2 UNC93B1 ZKSCAN5 ZNF148

Down-regulated or lower (42):
- ACSL5 (acyl-CoA synthetase long chain family member 5)
- ADAMTS2 (ADAM metallopeptidase with thrombospondin type 1 motif 2)
- AGGF1 (angiogenic factor with G-patch and FHA domains 1)
- AHCYL2 (adenosylhomocysteinase like 2)
- ALOX5 (arachidonate 5-lipoxygenase)
- ANK2 (ankyrin 2)
- ANKRD7 (ankyrin repeat domain 7)
- BBS4 (Bardet-Biedl syndrome 4)
- CAMSAP2 (calmodulin regulated spectrin associated protein family member 2)
- CAPNS1 (calpain small subunit 1)
- CDC16 (cell division cycle 16)
- CENPC (centromere protein C)
- COPB2 (coat protein complex I subunit beta 2)
- DCAF7 (DDB1 and CUL4 associated factor 7)
- DDX3X (DEAD-box helicase 3 X-linked)
- DLK2 (delta like non-canonical Notch ligand 2)
- EED (embryonic ectoderm development)
- EGFR (epidermal growth factor receptor)
- EML3 (EMAP like 3)
- EVA1B (eva-1 homolog B)
- GABRR2 (gamma-aminobutyric acid type A receptor subunit rho2)
- GPR18 (G protein-coupled receptor 18)
- HFE (homeostatic iron regulator)
- HNRNPH2 (heterogeneous nuclear ribonucleoprotein H2)
- IARS2 (isoleucyl-tRNA synthetase 2, mitochondrial)
- KIF14 (kinesin family member 14)
- LINC00574 (long independently transcribed non-coding RNA 574)
- LINC01565 (long independently transcribed non-coding RNA 1565)
- MAPKAPK2 (MAPK activated protein kinase 2)
- NUS1P3 (NUS1 pseudogene 3)
- PDLIM1 (PDZ and LIM domain 1)
- RECK (reversion inducing cysteine rich protein with kazal motifs)
- RNH1 (ribonuclease/angiogenin inhibitor 1)
- RSRP1 (arginine and serine rich protein 1)
- RUVBL1 (RuvB like AAA ATPase 1)
- SEC61A2 (SEC61 translocon subunit alpha 2)
- SNTB2 (syntrophin beta 2)
- STAT5B (signal transducer and activator of transcription 5B)
- TRIM2 (tripartite motif containing 2)
- UBE2J1 (ubiquitin conjugating enzyme E2 J1)
- UBE3C (ubiquitin protein ligase E3C)
- VCAN (versican)
